Gene set: PRX-08066
Species: Homo sapiens
Database: Enrichr library LINCS L1000 Chem Pert Consensus Sigs
Set type: genes differentially expressed after treatment with a drug or compound
Resource: https://maayanlab.cloud/sigcom-lincs/#/Download

Up-regulated or higher (242):
ABCC4, ABCC5, ACO1, ACSL1, ACSL4, AHSP, AIDA, ALAS2, ALOX5, ANGPTL4, ANPEP, ANXA3, APOLD1, ARG2, ARHGAP29, ARHGEF3, ARID1A, ARMC1, ARNT2, ASNS, ASPH, ASRGL1, ASS1, ATG101, AUH,
BCL2L1, BDNF, BEX1, BIRC3, BTN3A2, CA12, CA2, CCL5, CCNB2, CD320, CDC34, CDH16, CDKN2A, CEP68, CHMP4A, CITED2, CKB, CKS1B, CLGN, COBLL1, COL4A3, CPB1, CRISP3, CRYBG1, CXCL10,
CXCL11, CXCL9, CYBA, CYCS, DDAH1, DEFB1, DHDDS, DNAJA3, EEF1A2, EIF2AK1, EPS8, ESM1, ESPL1, ESYT1, EXT1, FABP6, FAM13A, FBXL5, FBXO21, FCER1A, FEN1, FGFR2, FHIT, FIS1, FKBP4,
FLRT3, FLT1, FOLR1, FXYD2, GABRE, GALC, GATA2, GCLC, GMPR, GMPR2, GNA11, GOLT1B, GPATCH8, GPRC5C, GPX3, GRB14, GSPT2, HBB, HBD, HMG20B, HMMR, HOXA10, HPN, HTATIP2, IARS2,
ID1, IGF2BP3, IL27RA, IL32, IL7R, ITGB3, JADE1, KAZN, KCNAB1, KCNJ16, KCNK3, KIF20A, KL, KLK2, LBH, LDOC1, LGALS2, LGALS3, LIMCH1, LONP1, LXN, LY6E, MAGEB2, MAP3K5, MBNL1,
MGAM, MTCL1, MYBL1, MYCN, NADK, NBEA, NEFH, NEK2, NEO1, NETO2, NFE2, NMT2, NMU, NOX4, NPTX2, NPY, NR4A2, NTS, NUDT4, NUSAP1, OGFOD3, OPN3, ORC1, OSBPL10, P3H2,
P4HTM, PAFAH1B1, PCLO, PDE10A, PDZK1IP1, PEG10, PF4, PFKP, PGD, PHACTR2, PIEZO1, PIK3CB, PKIG, PLA2G4A, PLAAT1, PLIN2, PPM1H, PPP2R3C, PRKAR2B, PRKCA, PRPF4, PXN, PYROXD1, RACGAP1, RAP1GAP2,
RBM47, RBPMS, RERE, RND3, RNF128, RNF41, RRM2, SC5D, SESN1, SGK1, SLC37A4, SLC3A1, SLC4A1, SLC6A8, SNAP25, SOX11, SPON2, SPR, SPRED2, ST18, STAM, STAT1, STC1, STUB1, SULT1C2,
SYNPO, TAL1, TARP, TAX1BP1, TAX1BP3, TESK1, TFPI2, TGFB1, TGM2, TGOLN2, THAP10, TIMELESS, TIMM9, TLN1, TM9SF3, TMEM135, TMEM158, TMSB15A, TNS1, TOP2A, TOP2B, TPK1, TRIB2, TRIB3, TRIM2,
TRMT5, TSPAN12, TSPYL5, UCHL1, UGDH, VDAC1, WDR13, WNK1, XK, YME1L1, ZBTB18, ZDHHC4, ZNF146, ZNF185, ZNF266, ZNF318, ZNF430

Down-regulated or lower (247):
ABAT, ABCA1, ABCA8, ACKR3, ACTA2, ACTG2, ADCY2, ADH1B, ADRA2A, AHNAK2, ALDH1A3, AMDHD2, ANXA6, APOD, AQP1, AQP3, ASPN, ATP6V1H, BAALC, BAX, BDH2, BPIFA1, C1R, C1S, C3,
C3AR1, CALML3, CALML5, CAPN3, CCL18, CCL21, CD1A, CD59, CD83, CD99, CEACAM5, CEACAM6, CFD, CLEC2B, CNN1, COL14A1, COL16A1, COL3A1, COL6A3, COMP, COX7A2, CPB2, CREB3L1, CSTB, CTSK,
CXCL12, CXCL14, CXCL2, CXCL3, CXCL8, CYB5R1, CYP27A1, DDX3Y, DHRS2, DIPK1A, DLK1, DNAJB2, DSG3, DSP, E2F2, ECM1, ECM2, EFHD1, EFNA1, EIF2S3, EMP1, ENC1, ENPP1, EPYC, ESR1,
FABP4, FABP7, FAM162A, FBLN5, FCGBP, FEZ1, FGL1, FMO4, FMO5, FMOD, FN1, FRZB, FXYD6, GAPDH, GAS1, GAS6, GM2A, GMDS, GMFB, GPM6B, GPNMB, HAT1, HDAC1, HERPUD1, HNMT,
HOPX, HS3ST2, HSPA2, HTRA1, IDE, IER5, IFI27, IFITM1, IFITM3, IFRD2, IKZF1, IL17RB, INHBA, ISLR, ITGB4, ITM2C, JMJD1C, KCNE4, KLF2, KLF6, KLK5, KRT15, KRT16, KRT23, KRT5,
KRT6A, KRT6B, LAMB3, LAMC2, LDHA, LGMN, LMNA, LPL, LRRC15, LYPLA1, MAP2K6, MARCKSL1, MEF2C, METRN, MFAP4, MKNK1, MLPH, MMP1, MMP11, MMP19, MNAT1, MOXD1, MPDZ, MS4A1, MSRB1,
MSX1, MYBPC1, MYH10, MYH11, MYH14, NFAT5, NR1D2, NR2F6, NUDT9, OLFML1, OLFML2A, OLFML2B, OLFML3, OSR2, PCOLCE, PDE4DIP, PEG3, PGC, PIK3R1, PIP, PLAU, PLCD1, POLR2L, PPIF, PRAME,
PRDX1, PRRC1, PRSS21, PSMA7, PTK7, QPRT, RAB11FIP1, RAMP1, RFTN1, RGS4, RHOH, RNASE1, RPS25, RPS27L, RPS8, RUNX1, S100A14, S100A2, S100A7, S100P, SAT1, SCGB1D2, SCGB2A1, SCGB2A2, SCRG1,
SEC14L2, SELENOP, SERPINA3, SERPINA5, SERPINB5, SERPINF1, SFN, SFRP4, SFTPA2, SFTPB, SFTPC, SLC39A8, SLC43A3, SLPI, SNAI2, SORBS1, SPARCL1, SPATS2L, SPIN1, SPON1, SPP1, SPRR1B, SRPX, SWAP70, SYNM,
TEX10, TFF1, TFF3, TGFBR3, THBS1, THBS2, TIMP3, TMEM14A, TOX3, TPBG, TRAPPC8, TRIM29, TRIM36, TSPAN1, TUBB, TXNDC9, U2AF1, UBE2NL, USP7, VPS35, WASL, WIF1
